Organism: Rattus norvegicus
Source: Enrichr library Drug Perturbations from GEO
Set type: genes differentially expressed after treatment with a drug or compound
Resource: http://www.ncbi.nlm.nih.gov/geo/

Up-regulated or higher (302):
Emc7, Fam53a, Dbp, Plekhd1, Ndufb7, Chic1, Pwwp3a, Slc6a11, Ccnq, B3galnt1, LOC100911349, Adcy8, Txndc9, Cst6, Acyp2, Pcyox1, Pik3r1, Esd, Gipc1, Arl16, Chac2, Nme7, RT1-T24-4, Gon7, Zfp61,
Sdhaf4, Nlk, Klf6, Mrpl19, Ramp3, C8h11orf87, Taf1b, Dennd1a, Mrps28, Pwwp2b, Snupn, Saxo6, Dip2b, Amd1, Ptk2b, Cirbp, Rwdd2a, Klhl23, Nipsnap2, Magoh, Tmem168, Yaf2, Nfu1, Med26, Slc22a3,
Tob1, Tceal1, Abtb1, Gemin7, Alas1, Atg14, Nip7, Aurkaip1, Uchl3, Glipr1, Nrbf2, Nudt11, Ccdc126, Fam174c, Cept1, Mars2, Fstl4, Mrpl50, Ptgfrn, Rell1, Nubpl, Mppe1, Krt10, Kcns1, Lrtm2,
Fbxo22, Ypel5, Pycard, Abcd3, Apoc1, Tshz3, Exosc3, Mex3b, Tnnc2, Lingo2, LOC100911596, Jund, Sil1, Pdpk1, Xab2, Ebpl, C2cd3, Mlip, Tmsb15b2, Polr2j, Elp4, Gucd1, Ndufaf8, Khdrbs2, Tuba8,
Nell1, Dock4, Grm2, Bckdha, Ak1, Sf3b6, Itgae, LOC100912205, Uap1, Znhit3, Pafah1b3, Exosc4, Malsu1, Hbb-b1, Pwp1, Ube2d1, Ciao1, Abracl, Decr1, Qrich1, Eef1e1, Rpusd1, Gadd45gip1, Zfp422, Dcc,
Tbca, Rasl10a, Rpap2, Rfx4, Snrpg, Hspa14, Larp6, Psmf1, Rnf113a1, Pex2, Myl4, Lpcat1, Zc3hc1, Grm7, Ptpn3, Rab40b, Churc1, Bcar3, Ecrg4, Polr2b, Alas2, Pfdn4, Gadd45g, Mettl22, Gtf3c4,
Clns1a, Mgat2, Wrnip1, Tle1, Trappc2l, Mef2c, Mmgt1, Aarsd1, Rhno1, Ephx4, Pex11b, Adgre1, Dock7, Meltf, Ccdc28a, Rasgef1c, Tm7sf2, Nop53, Fbxw17, Fuca2, Arid5b, Ggh, Naa20, Ric8a, Wwc1,
Fig4, Mmaa, Usp43, Bola1, Mrpl1, Commd6, Isg20l2, Tmem33, Them4, Msh6, Bend5, Chsy3, Lrrc8d, Coa4, Chchd1, Sco1, Mzt1, Scand1, Cenps, Tmem17, Tgfbi, Snx8, Smim26, Pip4p2, Arpc4,
Macir, Hsd17b13, Aptx, Hbbl1, Ccng2, Mrps6, Tram1l1, Dpy30, Etl4, Mrpl46, Psph, Slc35d3, Lratd1, C15h14orf119, Serf1, Pamr1, Syt12, Pim1, Med10, Wbp11, Tnnc1, Lsm5, Hbb-bt, Ndufaf5, Ttc22,
Macrod1, Mpc1, Atp5mf, Xk, Aldh3b2, Pigk, Rps4x-ps13, Oxsm, Cbr4, Pank1, Heatr1, Cox6a2, Brpf1, Tbcc, Lurap1l, Ift70a1, Sertm1, Galk2, Tbc1d31, Bphl, Opn3, Ythdf2, Thap7, Tamm41, Ccnc,
Tpbg, Crh, Siglecf, Cmss1, Elovl4, Ppp2r3c, Gemin4, Cbr3, Fam174a, Mrps18c, Gosr1, Rprml, Slc26a8, Slc7a6os, Lrrc57, Cds2, H2ac25, Syt16, Shisa3, Rpa3, Rbm11, Inpp5d, Tspan8, Lsm8, Brf2,
LOC100365221, Hook2, Rnf111, Ttc8, Hsd17b4, Mgst1, Dnph1, Ankrd37, Fdxacb1, Pvalb, Nln, Pgm2, Lypla1, Tmem119, Dclk3, Lysmd2, Msra, Hps6, Lpl, Dynlt2b, Tmem126a, Ndufa2, U2af1, Dmac1, RGD1309310,
Pigu, Commd1

Down-regulated or lower (298):
RGD1308143, Vsnl1, Prpf4b, Plcxd3, Mobp, LOC100912446, Syt11, Taf1, Glp1r, Tspyl4, Abcb1a, Cdc42bpa, Begain, Col4a1, Cyp11b1, Tmf1, Cwc25, Zfp385a, Gabrb2, Egr1, Top2b, Cd2ap, Cldn2, LOC100911285, Hic1,
Lrrc15, Atf5, Slc8a2, Yme1l1, Unc13c, Hectd2, Snhg11, Cmip, Ubxn8, Pkn2, Fam219a, Sox10, Nr4a1, Rabep1, Psme4, Klra22, Taok1, Arap2, Epn1, Spry4, Nlgn1, Usp32, Adgrl4, Pnrc2, Rph3a,
Lcp1, Septin7, LOC100912093, Ybx2, Srek1, Commd9, Zfp597, Irf3, Hltf, Prpf39, Tfrc, Pnisr, Adam10, Acadsb, Sh3bgrl, Tmco5a, Oxt, Zbtb6, Kif5b, Ovol1, Camk2a, Ccnl1, Tank, Ndufaf4, Limk1,
Pde6g, Mfrp, Cyth1, Folh1, Pde1b, Ilf3, Nacc1, Tspan2, Col6a2, Vps25, Akap5, Cep83, Pou2f2, Meg3, Doc2g, Gabra4, Alcam, Ireb2, Slc9a9, Aldh1a2, Smim15, Upf2, Smim10l1, Hcn2, Gabra2,
Pcgf6, Aebp1, Fam107a, Nadk2, Igfbp2, Cnn1, Ankrd40, Itgam, Spin1, Map7, Uba3, LOC100912727, Unc80, Enpp2, Stac2, Rsrc2, Zfp445, Col27a1, Serpini1, Cadm3, Xpnpep3, LOC687994, mt-Co1, Zfp182, Ktn1,
Col5a3, LOC100125377, Naa15, Osbpl8, S100a5, Ube2v2, Zfp638, Kif5a, Col1a1, Fcho2, Ppp1r36, Erbb4, Apc, Filip1l, Lrrc37a, Plag1, Bend6, F5, Unc5a, Samd9l, Bmp4, Chi3l1, Abi3bp, Eif4g2-ps1, Eif5,
Ncan, Tbccd1, Pnpla8, Ggnbp2, Gria2, Aopep, Golm2, Slc6a9, Bcas1, Bst2, Aqp4, Rasa1, Zhx1, Pcdh7, Zfp189, Rsrp1, Kcnab2, Ube3al1, Tubb4a, SLCO1A2, Fnbp1, Fos, Ahctf1, Rab5a, Acbd5,
Mbtd1, Pus10, Trim33, Folr1, Klhl9, Trh, Syngap1, Cnbd2, Sema3c, Arl4d, Rock2, Zranb2, Krit1, Pls3, Brcc3, Dusp6, Jhy, Rnf157, Golgb1, Serhl2, Gnl3, Bhmt2, Pwwp2a, Sbf1, Rbm39,
Cryab, Ermn, Drd2, Zfp386, Uts2, Apol9a, Rb1cc1, Echdc1, Trpv4, Capza2, Nfic, 9330159F19Rikl, Cat, Gng7, Trpm7, Mfap4, Dynlt3, Rsrc1, Rims1, Pten, Zfp483, C7, Xpo1, Caskin2, Tcf4,
Ano3, Gimap6, Ptgs2, Ppp1r9b, Pcolce, Epha2, Opcml, Cacng8, Senp6, Sparc, Clk1, Atg4a, Erbin, Nt5dc1, Arc, Map1a, Pgm2l1, Fzd2, Mis18a, Cyria, Slc17a7, Arl13b, Sostdc1, Plcl1, P2ry12,
Zfp365, Ttr, Vcam1, Plcb4, Snph, Rab5c, Myrip, Fbxo11, Gpd1, Ogn, Aqp1, Klf4, Zscan26, Jcad, Micu3, Fkbp4, Ints6l, Fam76b, Emc2, Exoc5, Nexn, Pip5kl1, Mospd2, Dlk1, Idi1,
Pah, Zfp612, Cbln1, Pianp, Pcm1, B3gat1, Dusp1, Pgd, Nucleolin, Spock2, Ubxn2a, Slc51a, Tax1bp1, Nkx2-5, Dennd4a, Prr5l, Rps6kb1, Far1, Hnrnpa3, Ogfrl1, Zc3h15, Gpbp1, Eeig2

Gene set: permethrin DB04930 rat GSE7955 sample 3418
Study: GSE7955
